DCST1
Homo sapiens, Harmonizome dataset LINCS L1000 CMAP CRISPR Knockout Consensus Signatures

DC-STAMP domain containing 1. This gene encodes a protein with a domain similar to one found in dendritic cells (PMID:11169400) which play a key role in antigen processing and display for immune responses. Multiple transcript variants encoding different isoforms have been found for this gene. [provided by RefSeq, Sep 2011] (NCBI Entrez Gene Database, 149095)

Link: https://ncbi.nlm.nih.gov/gene/149095
Set type: gene perturbation
Association: gene-gene associations by differential expression of gene A following perturbation of gene B
Measurement: gene expression by L1000 assay

Increased expression (248):
MAP7, RNASE1, LSM5, DNAJA3, GALNT3, CLC, FBXO11, HMGB3, HBB, THAP12, SELENOP, MYO1D, DEFA4, PPA2, PPP3CA, VCAM1, CDC20, RAPGEF5, UGT2B17, AKR7A2, DEGS1, HOXD1, RAPSN, NDUFB6, NMU,
IMPA2, CLCA1, TMEM106C, COMP, FABP1, PCK1, NSD2, PAFAH1B1, PRG2, ZBTB18, H1-2, CKS2, IL13RA2, RRAGA, ATP5ME, MBL2, CFTR, TMEM70, ATP10D, HAUS3, ABHD6, PON3, MFAP2, SLC39A8, C1QB,
RAP1GDS1, FGFR3, SC5D, SLC37A4, SLC20A1, CPA3, SLC3A1, CEACAM8, ABCC4, DPYSL3, TMSB15A, SKP2, GSTA1, ENPP1, NUSAP1, COMMD8, SI, NRGN, DYNLT1, NVL, MMP9, GLO1, GNG10, MAD2L1, AKR7A3,
SAMSN1, HMGB1, COXFA4L2, RACGAP1, HNRNPH3, CHN2, DLGAP5, JPT2, TACC3, PRODH, THY1, ARG1, LRIG1, NPC2, FAM3C, NECTIN3, GAL, UAP1, SFTPA2, ITGAE, SPTSSA, F2RL1, SH3BGRL, ZNF395, ABCA2,
TMEM14B, CTNNAL1, CELSR1, TSPAN13, CPS1, CPB1, PTMS, GCG, CDK1, SLC26A3, TOP2A, ARHGAP22, SNRPG, ETS2, ACSM3, BCAT2, ODC1, UBE2D3, THOC6, TMEM126B, CRIP2, SOCS5, PPP1R14B, DSG1, CD9,
RAB38, AP3S1, SPINT2, TPSAB1, C4BPA, GAS6, CYB5A, ABCE1, LANCL1, KLK5, RUFY3, GOLIM4, TMEM165, LAPTM4B, PRC1, QDPR, CTSK, CBX1, MAG, RBX1, PCSK6, KIF20A, DPM3, EPB41L4B, ZBED5,
AURKB, SPON2, CCNF, TRAPPC2L, CTSV, PLA2G7, RUNX3, APMAP, WDTC1, P4HA1, MED28, SELENOW, AQP8, DSC1, AMD1, ATP8A1, ENPP2, SFTPC, H2AX, CNIH4, CAMK2N1, PNLIPRP2, TARDBP, ZNF329, GUCY1A1,
TRAPPC4, SFTPB, LDOC1, TENT4A, PIMREG, CALD1, SOCS2, SLBP, H1-4, POLR2L, SELENBP1, SAP30, HPN, DKFZP586I1420, WT1, MAEA, CXCL9, CKAP2, APIP, CDH11, RWDD1, PMS1, IPO9, NAA15, DBF4,
ZG16, FST, TXNDC9, CYP39A1, STAB1, EIF4E, CST6, CDH1, ALDH1B1, SPINK2, ALDH7A1, HMGB2, SLC6A8, KLHL23, TFF3, SLC29A1, GPR88, PRUNE1, RNF186, SLC22A1, MMP2, MAN2A1, SUPV3L1, DHX15, DHCR7,
DNASE1L3, CHP2, AURKA, ELN, ANXA4, CRP, TPD52, ADAM28, KCNS3, SLC38A4, CTNND1, CRLF1, ADGRA3, IGFBP2, GREM1, VRK1, SHROOM2, NETO2, DNAAF2, DDAH1, ZNF544, REXO2, HSD17B4

Decreased expression (249):
S100P, AKAP12, GABRP, FHL1, IFI27, TNFSF10, CHAC1, IFI44L, MYBPC1, KYNU, CXCL8, CRYAB, IFIT1, TNNC1, GPRC5A, MX1, SRC, MMP7, OAS1, C3, SORBS1, FMO2, ISG20, COG7, CXCL5,
DKK1, ATF3, OAS2, NEBL, SPRR3, LTF, ANXA1, KCNJ16, CFB, ATP1A2, ASS1, AZGP1, MAL, S100A7, MSMB, ISG15, IKBKE, HSPB8, ABLIM1, EMP1, VLDLR, TM4SF1, CSTA, OPHN1, CCN2,
SNAP25, LRRN3, NELL2, AKR1C2, DDX11, POLR2D, MX2, ATF4, EEF1A2, LCN2, IFIT3, IFI6, GYPC, KRT15, USP18, ALDH1A2, LCP1, CDC42SE1, ID4, CHI3L2, SLPI, DES, ZMAT3, LMCD1, RELN,
PDE8B, TIMP4, DEFB4A, HMGA1, KLF2, SLC6A14, CALB1, HERC6, GPM6B, CHGB, CARMIL1, SLN, ALDH1A3, SYNM, CSRP3, PI3, SFRP1, XAF1, DHRS3, ACTA2, CDKN1A, FGF2, DCN, RARRES1, ACTA1,
OXTR, COQ8A, PLIN3, MKNK2, MVP, AP1S2, WIF1, ABCG2, CNTN1, RBMS1, SHFL, CYBA, PDZK1IP1, CKM, KRT13, STXBP2, MYL2, CFD, MYO1C, MYL1, ASAP1, SAMD4A, CHRDL1, ATP6V1D, KRT7,
RGS4, NT5C2, UBE2L6, KLHL41, OAS3, TGFBR3, ZNF91, CX3CR1, OASL, FAXDC2, ERAP2, PLCB1, CDH2, TRIM22, TACSTD2, ACTG2, TFPI, CYP1B1, PSAP, INAVA, DMD, GAD1, ANXA2P2, MYOT, GBP2,
LGALS3BP, PDZD2, RHOBTB3, ADGRL2, CNN1, ZFPM2, C1S, MUC5AC, OGN, IRF7, BMP4, CES1, TNFAIP2, SMPX, LAMA2, PHF11, ANK2, ERP29, ADH1B, PRMT1, IRF9, FILIP1L, COL6A3, SORBS2, TTN,
HERC5, CEACAM5, HOMER1, SRPX2, MGP, LMOD1, LZTS3, CCL20, AQP3, PTPRM, GFPT2, KRT23, RASGRP1, NFKBIA, ARPC1B, ADAMTS5, HSPB1, CXCL1, MAFF, ZEB2, ABCC3, IFI44, ROBO1, PTPRN2, SLC7A11,
IFIT5, SERPINB1, GAP43, IFI35, FABP4, IL1RN, TNIP1, SERPINA1, TUBB2A, NRCAM, SP100, SRPX, HSPB7, TRIP10, SERPINA3, POSTN, LDB3, MT1M, PDE4DIP, ZNF652, RNASET2, TNNC2, EHD3, ACAA1, NEU1,
FLRT3, IL17RB, AOX1, OPTN, FBLN5, KLK10, SAMD9, PPP1R15A, LPAR6, BTF3P11, PRKCH, CFI, ELF3, ALDH3A1, F3, HBEGF, PSMB8, ACTN2, TSPYL5, WARS1, ALDH3B1, TPM3, KRT81, CCNA2
